Organism: Homo sapiens
Source: Enrichr library LINCS L1000 Chem Pert
Set type: genes differentially expressed after treatment with a drug or compound
Resource: https://clue.io/

Up-regulated or higher (17):
- ABCD3 (ATP binding cassette subfamily D member 3)
- ACTL6B (actin like 6B)
- CD81 (CD81 molecule)
- CDHR1 (cadherin related family member 1)
- CLN3 (CLN3 lysosomal/endosomal transmembrane protein, battenin)
- EP300 (EP300 lysine acetyltransferase)
- GATA3 (GATA binding protein 3)
- GMPPA (GDP-mannose pyrophosphorylase A)
- HEBP1 (heme binding protein 1)
- HLTF (helicase like transcription factor)
- HNRNPH2 (heterogeneous nuclear ribonucleoprotein H2)
- PDHX (pyruvate dehydrogenase complex component X)
- PTK2B (protein tyrosine kinase 2 beta)
- SMC1A (structural maintenance of chromosomes 1A)
- SMYD3 (SET and MYND domain containing 3)
- STX4 (syntaxin 4)
- SYNGR3 (synaptogyrin 3)

Down-regulated or lower (24):
RAB11FIP2 DNASE2 CALU CLPP PYY IRX4 TARBP1 IGFALS CASP1 CHML NRIP3 HYAL4 CDC14B DEFB1 ZNHIT2 ZNF783 AURKA POU4F2 KCNK15 CHCHD7 FGFR4 IMPDH1 CCNC INF2

Gene set: CPC012 PC3 6H-BRD-K10554164-10.0
